Gene list: AB-26-BE29_0.1uM
Species: Homo sapiens
Database: Harmonizome dataset NIBR DRUG-seq U2OS MoA Box Gene Expression Profiles
Description: Dose=0.1uM, Bis(5-amidino-2-benzimidazolyl)methane targeting PLG, PROC, TPSAB1, TPSB2 (Novartis, 2387)
Link: https://pubchem.ncbi.nlm.nih.gov/compound/2387
Set type: drug perturbation
Association: gene-drug perturbation associations by differential expression of gene following drug perturbation
Measurement: gene expression by RNA-seq

Increased expression (112):
RPS2, COX8A, UBA52, SERP1, PHPT1, RPS15, NDUFA11, NAA38, OLFML3, RPL37A, HHATL, SSR4, RPL28, EIF5AL1, LGALS1, COX6B1, FTL, S100A6, MLF2, NDUFB10, MFAP2, BLVRB, NDUFA13, SEC61A1, GSTP1,
FAU, RPLP2, LMNA, RPS27, S100A2, PAFAH1B3, CAVIN1, APEH, SNRPB, AXL, PSMB6, NDUFA3, SSNA1, METRN, ZNRD2, C12orf57, HMGA1, TUBB, PEX14, AP1M1, PCOLCE, YIF1A, TIMM44, PPP4C, POLR2L,
POLR2E, PSMB3, TIMP1, MMP14, BCL7C, MVP, TBCB, NF2, TMEM258, AURKAIP1, P4HB, KRT17, FAAP20, ETHE1, A1BG, SELENOW, RPL41, NDUFS7, MICOS13, PDLIM4, RBBP8NL, MTLN, ELOVL1, UQCR11, ECHS1,
VPS28, COX5B, ACYP2, MZT2B, PLEC, TIMM17B, BOK, SCAND1, ORAI1, STUB1, ATOX1, DHPS, FAM110A, MPG, TNIP1, GSDMD, DENND10, POLR2I, S100A9, UBC, LAMTOR4, CALR, DOK7, FDX2, TMUB2,
ECI1, CNIH4, CIB1, TMEM222, RAD9A, NPPC, PDGFRB, APEX1, PIGT, ANXA2, RUNX1, MEIG1

Decreased expression (142):
EEF1A1, RPL3, MTCH1, COTL1, RPS4X, RPL11, ACTG1, TARDBP, HNRNPD, RBM3, CENPF, EIF1, HNRNPAB, DHRS2, PFDN1, CYB5A, FJX1, ARPC2, ATP5PB, RPL27A, GLRX5, NFKBIA, YBX3, TPM1, RXYLT1,
PRAME, PGK1, ADIPOR1, MAGEA1, RPL4, LAPTM4B, DKC1, MAGEA3, FTH1, RPS23, CLPTM1L, PRPS2, RPL6, EIF2S1, MSMO1, XRCC6, BRF2, HNRNPA1, COMMD6, USP48, SRSF2, MPPE1, C14orf119, ARPC1B, TPT1,
RPS20, YBX1, RPL9, NPM1, RRM2, ANXA5, ORC4, CDIPT, NME1-NME2, TERF2IP, STMN1, EIF3B, SMTN, RPL23, SYNGR3, PARD3, PDIA6, PTMA, DYNLL1, MEPCE, CDC42BPA, PPIF, MCM3, GNAS, PPP6C,
UBE4B, MAP3K4, MAGEA4, PLPP4, RNASE3, ATP6V1E1, HENMT1, SPPL2A, ILF2, TMPO, RSL24D1, SMAD3, ATP6V0C, SELENOK, PIGBOS1, KRT10, CAPN2, RBPJ, VIM, PCLAF, PSMD8, FAM168B, ZSCAN18, CARS2, KTN1,
RECK, HDHD5, SWI5, RAC2, BMP4, SUMO2, EIF3F, CTNNA1, ELAC2, HNRNPA2B1, LDHB, GTF3C4, TUBB6, EEF1D, RTF2, RPS11, NBEAL1, RPL14, LRRC37B, SP2, TTC23, CALM2, RPL34, HNRNPUL1, RPL12,
ACO2, TRIR, S100A10, DEGS1, CDR2, CCNQ, RAB5C, ACTN1, EPB41L5, POLE3, BSDC1, ANXA7, RPS8, AMFR, C11orf58, PRKCH, HMGCR
